P-Aminophenethylspiperone
Homo sapiens, Enrichr library LINCS L1000 Chem Pert Consensus Sigs

Set type: genes differentially expressed after treatment with a drug or compound
Resource: https://maayanlab.cloud/sigcom-lincs/#/Download

Up-regulated or higher (237):
AACS, ABAT, ACSL3, ACVR1, ADAM12, AKR1C1, AKR1C2, ALG13, ANKRD10, AQP1, ARMCX1, ARMCX3, ASNS, ASS1, ASXL2, ATF2, ATF4, AZU1, BAG3, BCAT1, BTG1, CA2, CANX, CAPN6, CBS,
CCNG1, CDKN1A, CEBPB, CEBPG, CEMIP, CHAC1, CHI3L1, CLGN, CLIC4, CNOT4, COCH, COL11A1, COMT, CREB3L1, CREB3L2, CSF3R, CTH, CTNND1, CXCL12, CXCL13, CYP51A1, DDIT3, DDIT4, DENND5A, DEPP1,
DHCR24, DHCR7, DNAJA3, DNAJB14, DNAJB9, DPYD, DUSP3, EAPP, ECPAS, EIF1, EIF4EBP1, EIF5, ENPP1, EPYC, FADS1, FAM13B, FASN, FKBP11, FLT3, FNDC3B, FOXD1, G6PD, GAB2, GALNT7, GAREM1,
GATM, GCLM, GDF15, GNAS, GOT1, GPC4, GPM6B, GPX7, GRB10, GRIA2, GUCY1A1, GULP1, HDLBP, HERPUD1, HGF, HMGCR, HMGCS1, HMOX1, HOOK2, HSPA13, HSPA6, HUWE1, IFRD1, INHBE, INSIG1,
IRAK3, ISOC1, KDELR3, KLF2, KRT23, LAMP2, LARP1, LARP6, LIN37, LPIN1, LTF, MAGED1, MAGED2, MAN1A1, MAP1LC3B, MATN2, MCFD2, MCTP1, ME1, MED13, MKNK2, MREG, MSMO1, MTHFD2, MUC5B,
NACC2, NCOR2, NEU1, NID1, NPC1, NPIPA1, NSDHL, NUPR1, OAT, OGT, OLFML3, OXA1L, P4HB, PCK2, PDGFC, PDZRN3, PGD, PGM3, PHGDH, PLOD2, PLPP3, PLXND1, PNRC1, PPIB, PPP1R15A,
PRR16, PRTN3, PSAT1, PSMB4, PTPRE, PTX3, PYCR1, QKI, RCN1, RET, RFNG, RGS4, RHOQ, RUNX1T1, RYBP, SAR1B, SCD, SCGB2A2, SCRN1, SEC24A, SEC24D, SEC31A, SELE, SERPINA1, SERPINA3,
SERPINB1, SERPINH1, SERTAD2, SHMT2, SLC19A2, SLC1A4, SLC1A5, SLC2A1, SLC2A10, SLC30A1, SLC38A6, SLC39A14, SLC3A2, SLC7A1, SLC7A11, SLC7A5, SMC1A, SNX7, SORBS1, SOX9, SPARC, SQLE, SQSTM1, SSR4, ST18,
ST7, STC2, STUB1, SUSD4, TBC1D8B, TENT5A, TES, TF, TFG, THBS2, TMEM97, TNKS2, TPBG, TPP1, TRPS1, TSC22D3, TSPYL2, TWIST1, TXNRD1, UAP1, UBQLN2, UCHL1, VCAM1, VCAN, VLDLR,
VPS13C, WBP2, WDR45B, WIPI1, WNT5B, XBP1, XPO7, YIF1A, YIPF3, ZEB2, ZFAND5, ZIC1

Down-regulated or lower (249):
NT5DC2, PIMREG, TAX1BP3, CEMIP2, GINS1, RRM2, RETREG1, CENPM, IGFBP2, ID1, LIMCH1, ADARB1, GNPTAB, POLD1, IFI27, HDAC1, KCNJ16, CPM, CXCL1, MXRA5, CCDC88C, FUCA1, F2R, EREG, MAOA,
TMEM106C, LSM4, NCAPH, HLTF, CSNK2A1, IL18, SHCBP1, AQP3, BIRC5, TACSTD2, CAV1, EPB41L4B, HSD11B2, TSPAN1, LTBP1, E2F8, RACGAP1, THYN1, ING2, UBE2G2, TAGLN, BTBD3, LCK, SERPINB5, HOPX,
RRM1, P3H2, FRZB, RUVBL1, BMP2, NLRP2, C1QB, CEP55, LXN, VRK1, FST, CLEC2B, MTCL1, ID3, HERC5, FOSB, ESRP2, PODXL, SH2D2A, TM4SF1, ITGA6, RAD51AP1, APMAP, ADM, BCAM,
CCND2, MCM10, RNASE1, PDE4B, MCUB, CYP4B1, TNFSF10, IFT57, PLEKHJ1, TPM4, KRT7, PERP, HMG20B, PBK, PALLD, MYCBP, ATP5IF1, CSGALNACT1, ZNF586, NDC80, JPT2, ERBB2, RASIP1, FOXF2, RFC5,
IFI44, MGP, SLC39A8, POLE2, TOP2A, SERPINB2, RPA1, FASTKD5, METRN, PTPRA, CD3D, NUP85, VAMP8, GPRC5A, LBH, SUV39H1, DLD, IFI16, FSTL1, NR4A2, NCAPG, LEFTY1, PIN1, HLA-DMB, GZMK,
CBX3, NEK2, S100A10, ARHGDIB, AEBP1, CDK1, RUBCNL, CDC20, CTSH, WDR77, ADGRF5, EFEMP1, KRT8, DLGAP5, LGR4, GZMA, AGPAT5, ADRB2, EPHB2, VPS16, MYO1B, CCL5, SELENOW, CD9, BUB1,
CFAP298, PSMB9, IL32, FERMT1, TRIP13, MXRA7, DUSP1, PIK3C2B, TIMELESS, MAD2L1, F3, NBL1, PLAAT4, CPS1, IGF2BP3, UNG, MLLT3, PFKM, TSPAN6, OPHN1, DEGS1, CGA, KIF20A, RAB25, GPX3,
KRT6A, CDC25B, LTB, CKB, TATDN2, KIF2C, MIS18A, STMN1, PARP12, SMARCE1, MX1, TRIM14, RIN2, TPD52, IGFBP3, TACC3, CKLF, ANP32A, ISG15, PRIM1, CCN1, CHST12, EXOSC4, ZBED5, FBXO21,
NUP107, FEN1, RFC2, PPP2R1B, SNRPB, PTCH1, ASRGL1, LIG1, PCNA, PKIG, CD83, KRT18, SCGB1A1, PRPF4, NPDC1, SPARCL1, NFATC3, EFHD2, SEMA3F, MELK, SPA17, AKR1B1, C1QA, NR4A1, EXOSC9,
RFC3, DKK3, NPTX1, CENPU, PANK2, DSTN, TRPM4, NVL, GPM6A, REXO2, IFIT1, EZH2, GPD1L, HMGN4, SNX10, IFI6, CXADR, JPT1, NUP37, PRKD3, SMARCD2, AMD1, GINS2, CAMK2N1
